Organism: Homo sapiens
Source: ChEA3 benchmark signatures
Content: genes that go down after a single transcription factor is knocked out, knocked down or overexpressed (GEO study)

Genes (251):
FKBP4 LDLR SAMD9L AP1G2 PPP2R2A CLIC6 EIF4H TBC1D10C NAA20 ACYP1 RANBP10 PCYOX1 TBCC GMPR2 TNIK DFFA ZNF394 SERPINB6 ITGA4 SPRR1A PDIA3P1 MEF2C GPRC5B H2AC6 MZF1
SHOX2 TPI1 WNT10A ACTA2 ERAP2 TIMCC CDK5RAP3 NONO TASP1 GCHFR TSPYL1 IFI6 GOLGB1 LMOD3 BEX3 LY86 PRPF40A LGALS8 TSC22D4 SAR1A EFCAB11 YWHAE DANCR MAPK13 TRIOBP
APPBP2 PRKCH GAPT GSR TENT5A ZNF860 YIPF1 MEPCE IMPA1 RB1CC1 ASB8 DPYD NCOA3 MYL12A SQLE CCNF PLIN5 URGCP TMEM106C CCDC88C IQGAP2 FRS2 VASH2 MAGEF1 PHTF2
D2HGDH E2F7 ERGIC1 DCAF16 HEATR1 PGPEP1 HAGH EIF2S3 NUP62CL ITGAE UBXN2A RGS2 IFIT5 ZNF395 FADS1 PPAT CAVIN1 CES2 MAP2K2 RPL34 B3GALNT1 CEP19 DDX18 MOXD1 MOS
SCD CHD7 DCLRE1C DEXI UTP14C SLC12A2-DT OAZ2 DEAF1 DYRK2 GIPC1 SLC38A2 PLXDC2 GRIA3 COPS8 ATP1B1 SLTM AIG1 E2F1 SGPL1 MSRB2 FAABTP ARMCX2 NKRF PCMTD1 RBBP7
NAGLU TGFBR3 PLA1A UNC93B1 ROCK1 ISL2 BTLA HDHD2 BPNT2 TSPO CYLD HEY2 CREBRF IFIT1 FAR1 WDR48 TAMALIN TNFSF10 PIGU TMEM101 FRYL NAALAD2 FGGY MIS18BP1 NR2C2AP
SLAIN2 SYNJ2BP USP6NL HSD17B6 KBTBD8 MLLT3 SEC62 UHMK1 LRRC1 CNOT8 NPIPB5 HNRNPA1 FBXO28 EID2B TOPBP1 HMGCS1 MTA2 POFUT1 LMO4 ARL6IP1 MYH10 MRPL13 PRKX STX6 CPS1
ZBTB38 ODAD3 NAPSB IL2RB SNF8 CD151 STRADB ACTG1 CYP20A1 UBL5 PARS2 VAMP3 DPM1 TRAF3IP3 TRIM56 H1-0 LUZP1 USF1 SLC50A1 SHISA5 ZDHHC6 USP1 CDK5 DLD FCRLA
F2R CD47 TRMT13 PIGV ARHGEF5 ASPM DBT CD84 CHP1 DGAT2 ZBTB22 ZBTB20 PPID NEUROG2 PRMT6 LRRC58 RCSD1 SNTB1 SULT1A1 SELENOW XPNPEP3 GOLPH3 IFIT3 TRAM1 ZMYND11
YWHAB ARHGEF3 CITED2 ADA2 PTGER2 TRIM41 PARP14 VEGFA NRSN2 KCTD12 EDRF1 TENT5C ZNF549 BTG2 DAAM1 TMEM245 NSMCE3 AFMID RCC1 LRRC74BNL ZNF514 IDH1 PCTP MICU2 SNX30
CTSS

Experiment: ZBTB38 KD HUMAN GSE50588 CREEDSID GENE 2825 DOWN
